Igf2Bp1 Druggable E2F-Driven A-549 GSE146546 1
Homo sapiens, Enrichr library RNAseq Automatic GEO Signatures Human

Study: GSE146546
Set type: genes differentially expressed between conditions of a GEO RNA-seq study

Up-regulated or higher (250):
MYOF, TXN, CD99L2, SAMD9L, UBE2L6, ITGA3, IRX3, HTRA3, GPRC5B, SERPINE1, SYNPO, MT-CYB, SLC7A11, GBP3, FMNL1, AK5, RPL28, TUSC3, PALM2AKAP2, MFGE8, PTEN, MPP1, SLC12A8, ATP10D, LOC102723475,
LRRC75A, HS3ST3B1, NFE2L3, SLC16A3, SIPA1L1, LOXL2, PNPLA2, SERPINE2, ANXA8, MFAP2, PPIF, VIM, CCPG1, FZD7, HCN2, IFI16, TBC1D2B, EVI2B, CAT, H1-2, IFIT3, CD55, COXFA4L3, LAYN, B2M,
SLC2A12, ADAM12, HEXA, AHNAK, TRIM8, CCNG1, MT-CO2, RPL13A, REPIN1, COL6A1, ABHD4, MELTF, IGFBP4, RRAD, GRAMD2B, AGTR1, MEGF6, PTGES, C1S, TRIM16, AR, TMSB4X, NBPF14, PRNP, CREG1,
ALDH3B1, TXNRD1, ZBTB18, NINJ1, CAV1, DMBT1, PARVA, TRIM22, TIMP2, GRN, NPC1, EFEMP1, RASA3, LAMP2, IRF1, APOL6, LIMA1, CD68, VDR, QSOX1, NQO1, SDC1, CUL4B, SMOC1, ITPRIP,
STOM, NKX3-1, S1PR3, CTSS, MOK, GSTO1, JCAD, BEX3, GPX4, ASPH, ELOVL6, POPDC3, METRN, MT-ATP6, SLC44A1, ANKRD29, CFH, CD109, PTGR1, SQOR, SPINT2, GPR176, FBXO32, SNAI2, FUT8,
RFLNB, LAMA3, INSIG1, IL6, YPEL5, TGFBR2, HSPB8, OPN3, RASA1, FRMD6, TALDO1, HEG1, GAS6, EPHX1, NABP1, FXYD5, SCD, RHOB, HLA-C, CSF1, COL4A6, IFITM3, CCDC71L, LGALS1, CITED2,
RPL23A, MTRNR2L12, HPCAL1, CCN4, CYB5A, BLVRB, ANKH, PSMB8, CTSD, GBE1, ANPEP, TFPI, CTSL, NAMPT, ANTXR2, G6PD, GOLM1, CD82, CTSB, SNHG32, PSME1, LGR4, CREB3L1, ANXA1, C1R,
RCAN1, DOCK10, CCN1, ITGB3, SLFN5, SMPD1, PTPRE, RASD2, PRSS23, IGFBP6, ABLIM3, ACO1, CBLB, GFPT2, CYP1B1, RASSF10, AKR1C1, SQSTM1, MRC2, F13A1, TGFB2, CST3, CSGALNACT1, SRGN, BNC1,
IL11, GNG2, CABLES1, FOXD1, G0S2, ALCAM, COL6A2, LRP10, HTRA1, RUNX3, WNT5A, DKK3, AKR1B1, CRISPLD2, FTL, TCEA2, CTSZ, TNS2, ARHGAP31, HLA-B, SLC4A4, PKM, NID2, LGALS3BP, GPAT3,
GABRA5, TIMP1, NRP1, ACSL4, TRIM16L, AXL, CCN5, GBP1, UBL3, MTRNR2L1, ELL2, RUNX2, LPAR1, SLC16A7, ANGPT1, TBL1X, PSMB9, FTH1, CRIM1, HLA-A, COL18A1, PLAU, MYLK, DYSF, PFN2

Down-regulated or lower (250):
TBC1D8, PARD3, ABLIM1, NEDD9, CYP24A1, CNTN1, ANO5, PHLDB2, MTHFD2, SEMA3C, DCDC2, LPCAT1, YARS1, MMP24, CCL2, CBS, CDK6, SFRP1, AP1S3, JAG1, MYO1B, DOK4, DBNDD1, CEMIP2, AKR1C2,
CCDC88C, IL32, LBH, SPARC, TRAM1, TCP11L1, RNF145, CADM4, CDH19, TNS1, PEG10, ENAH, TNC, MARCKSL1, AKAP12, CPS1, EFNA1, VGLL3, HMGA2, KIAA1549L, ERRFI1, AREG, CLDN1, GJA1, COL11A1,
PERP, DAPK1, PCK2, KRT80, KLF6, THBD, TES, CACNA1H, TMC5, FBLIM1, NEO1, CMIP, KLF5, PVR, FGFR4, TNS4, SLC22A3, VANGL2, RAB15, CD59, PDK4, UPK1B, PGM2L1, KIF21A, ANKRD50,
ADD2, HPGD, MALT1, SCN9A, SPTBN2, EHF, DEPDC7, BAIAP2L1, PPP1R9A, GRB10, DNM1, TNFRSF19, IL18, MARS1, DCBLD2, GLDC, CCDC85C, NTRK3, RASGRP1, WWC1, MORC4, EML1, CADM1, PLS1, FRAS1,
EPB41L2, TSPAN14, RTKN2, PDZK1IP1, PTBP3, OCLN, PTGFRN, PCSK6, VCAN, KRT18, HGD, MYBL2, ALDH1A1, CELSR1, IGFBP3, PHGDH, MYRF, CXCL8, MUC13, CCN2, NUP205, ID1, DCDC1, TBX3, IGF2BP1,
RHOU, IGSF3, CYP2S1, FNBP1L, ADAMTS9, ASNS, FANCI, PDGFB, MIR1915HG, HR, ADGRL2, HJURP, XPR1, ITGB4, XYLT1, COL1A1, IGFL4, PCDH9, NR5A2, DIO2, MAP7, CAMK2N1, DDX21, CPLX2, FHL1,
MYO10, TGFBR1, ITGA6, RAP1GAP2, TP53I11, NBEAL2, VLDLR, CACNA1G, CD24, NIPAL4, TENM3, TLN2, TCIM, IGFBP7, PDLIM5, TP63, HNF4A, DSP, CLDN2, SIM2, KIF3C, BMP4, FBN2, FGFR1, FXYD2,
ST6GAL2, NHSL3, INAVA, ITGB6, JUP, MISP, ANXA3, UGT1A7, ITGA11, PFKFB3, PDE4D, GALNT1, RASSF2, RASEF, PON2, TSPAN18, F2RL1, PRICKLE2, ECT2, SLC1A5, ARHGEF18, NEBL, OLFM2, LACTB2, SLC7A5,
BMP6, EGFR, RHPN2, PSAT1, SOX4, ELF3, TGFBI, KRT8, TAGLN, NFIB, TMCC1, FN1, ATP10A, GPX2, MACROH2A2, C12orf75, EPAS1, HNF1A, FLRT2, RAB3B, GINS4, PDXK, TNFAIP8, LAMC2, C3,
ADGRG1, RHBDL3, LONRF2, DMKN, TUBB, MT1X, NCOA3, MMP7, SGCD, CXCL5, EDN1, GREM1, CNKSR2, NFKBIZ, SLC12A2, RDX, MTUS1, HHIP, FBXL21P, MTCL1, CEBPG, RP5-862P8.2, TUBB3, BAAT, SLC7A2
